Organism: Homo sapiens
Source: CM4AI KOLF21J CRISPRi Gene Perturbation Atlas, Harmonizome

Up-regulated genes (267):
TNFRSF8, GFAP, C2CD4D, PTPN22, TEX38, MRPL43, FRMD1, SSTR5, PDCL2, HSD11B1, CPHXL, SNTB2, ZNF493, HIVEP3, KLK11, CEL, MED17, SV2C, GAGE10, GALNT9, COX4I2, SLC51B, FSHR, SAP30L, DHX8,
NWD2, TBX10, CD19, UPK1B, ADRA1D, TINF2, GRIN3A, KCNJ2, DIRAS2, UBQLNL, LRRK2, NPIPA7, OR10G4, SLC6A1, ZNF593OS, TPSAB1, ZNF831, TBX20, TMEM40, ACRBP, MAP3K7CL, UNC93A, SHOX, PLCZ1, AKR1C2,
RMND1, COX8C, H4C12, TTLL13, CA1, TNS4, SERPINB10, RASGRF1, WDR31, NHLH1, MYF5, GOLGA7B, ITGAD, BTBD16, RHBG, RFPL2, MSC, SPATA31H1, PRSS51, SPDYE16, REM2, EPN3, SOSTDC1, LYPD3, IL11RA,
TSHZ1, MYOZ2, GTF2A2, KCNK3, LDHAL6B, CIMAP1D, ARHGAP9, CMPK2, SERP1, NOD2, C5AR2, NXPH3, ZNF800, OR4D9, CATSPERZ, CSTL1, EFCAB12, EFCAB7, ERGIC3, TNFSF13, G6PC3, KMT5C, CIBAR1, XYLT1, PNLDC1,
PANX3, PROB1, CLCC1, LONRF2, SLC6A18, KCNU1, GLT6D1, DLK2, PTPN20, NRSN1, KCNF1, SLC39A4, LY6K, C6orf141, MCTS1, ACOT1, CREB1, CDH26, FKBP6, METTL2A, PLGLB1, IL16, LRRC71, AANAT, TBX22,
PCED1A, SLC13A5, ITLN2, PTP4A1, ASB14, ADGB, NUDT18, PRM1, MPDU1, SYT10, HSPA1L, GPAT3, SLURP2, SPDYE6, CD300A, COL7A1, ASTL, TSSK4, TCEA3, EMILIN1, GUCY1A1, KLK15, RIBC2, TTLL2, FBP1,
ANKRD49, FGF21, ACTL10, TCIRG1, NTNG2, FCN3, NT5E, C1orf87, KRT222, GPR83, ENTPD2, F2, EDN3, CHRNA10, PRR7, TCP11, SLC22A8, RAD23A, MEOX1, SEC14L3, DRC4, EDF1, PCDHGB3, TEKT2, FBXO47,
ZIC4, S100A5, IL6, SYNE3, PVRIG, CNTF, HSF4, MAP7, SLC39A10, HMGCR, PBOV1, SNAI2, THPO, NOXA1, RABGEF1, PTAR1, ASB12, CYP2C19, PKLR, RS1, EPCIP, ERAP2, MAEL, PLA2G5, GHRH,
GPR6, RGPD3, LAIR1, CFAP100, MAGEA4, PTH2, TYRP1, UBXN10, MEF2D, OTUB2, LRRC61, ZNF230, MARCKSL1, MEIS2, OTUD3, AKR1B15, CIST1, PCDHB13, LRRIQ4, MMP24OS, NFAM1, KIAA0513, ZAR1L, PRSS36, SKOR2,
CAPS, SPATS1, NTRK2, PROZ, VMO1, CXorf58, SLC68A1, KCNN4, FGF4, MYO18B, BORCS6, TMEM179, SLC26A1, MFNG, CXCL1, DNAH6, EIF4H, FOXH1, PCDHGA3, FARSB, KRT80, CLCNKB, CDH5, NID1, PFDN5,
S100A14, SNX4, EFR3B, ISM2, SERTM2, PTX3, TNNI1, HPCA, TFEB, QRFP, RORB, UCP1, OXGR1, LHFPL7, SLC22A11, ANXA9, SLC5A9

Silenced gene: NUTM2B
